Wide Change Lcc2 Mcf-7 GSE118774 1
Homo sapiens, Enrichr library RNAseq Automatic GEO Signatures Human

Study: GSE118774
Set type: genes differentially expressed between conditions of a GEO RNA-seq study

Up-regulated or higher (250):
RABGGTA, KIAA0232, IRF9, CACNG4, RNF31, SH3BP5, XBP1, AREG, SLC12A2, CRAT, COX6C, FRS2, FRMD6, RGS16, GUCD1, CDKN1A, RHOC, PINK1, GUK1, GLA, SUCO, SNX25, SEPTIN2, HOXC13, KHNYN,
BHLHE40, PKP1, C9orf152, TUBA1A, RPS5, CRISP3, HM13, SLC7A8, FAM120C, BST2, VDR, AP1G2, CD44, SPHK1, HELZ2, KCNK15, HSPB8, OXCT1, IDS, EFS, ROBO1, PSME1, SDCBP, SLC1A4, CTSD,
EDEM1, CORO2A, APOL4, VTCN1, LITAF, RBM3, PRPS2, SYBU, CD59, KIF13B, EID1, UBA1, PRSS23, CT45A10, BZW1, TIAM1, STAT1, CPE, MT-CO1, QSOX1, DEGS2, ITGB4, TP53INP1, COPA, RHOB,
BCAS1, TUBB2A, MFSD6, GOLM1, JUN, ID1, ATP2A3, TMEM64, PEX26, KIAA0040, OAT, TMEM25, ABCC3, NLGN4X, OAS3, FXYD3, TFE3, WWC3, GDAP1, PDXDC1, NVL, PARP14, CDYL2, IGFBP4, ARSD,
YWHAB, STS, USP18, TINF2, SQSTM1, XAGE1A, MT-ATP6, APMAP, RTL8B, IFIT5, SERINC1, SELENOP, PRR15, TPM1, FLNA, KIF1A, DTX3L, HLA-C, UNC13D, LRATD2, SLC9A2, SPTSSB, ARFGEF3, CDV3, GNB4,
PYGL, LRP10, CCN5, CKB, SYCP2, TPD52L1, MT-ND5, AGR2, SMC1A, C14orf119, ANK3, MAPK4, MOAP1, ABAT, ALDH3B2, WDR26, DHRS4, CD24, PLEKHG4, GRIPAP1, ISOC1, NOP9, AFF3, PARP9, CRIP2,
PADI2, NUCB2, MVP, SPATA20, LXN, TRGC1, ZG16B, TSC22D3, NAGK, TP53INP2, VIM, BCL2L2, RAB11FIP5, TSG101, EAF1, COMT, DEGS1, PLP2, FAM234B, FGFR4, TRPS1, TSPYL5, THSD4, OCRL, GSTP1,
MGLL, MLPH, NBDY, ELAPOR1, NRXN3, BASP1, TGFB3, MGP, MUC5B, RET, JUP, TFF1, ISG15, EFHD1, DUSP4, PCK2, PLEKHF2, EHF, LGALS3BP, PSME2, H2BC21, TMSB4X, FAM177A1, LRCH1, MT-CO3,
BCL2L1, GMPR2, TSPYL4, RHOA, RAP2C, DHRS2, MAPKAPK2, SDC2, LGALS8, NDRG1, SEPTIN9, TC2N, PXMP4, TUBB2B, PEG10, PDZK1, THBS1, C14orf132, OBSL1, RERG, CGA, CLEC3A, ACTG1, ATP6V1E1, LRRN1,
SEMA3B, MARVELD3, PTK7, SLC16A5, NEDD8, SLC2A10, EEIG2, NQO1, TPBG, SIDT1, ADORA2A, FAM174B, TBC1D9, DOP1B, SLC9A7, L1CAM, SMIM22, PLK2, STAG3, SH3TC1, DUSP16, MAGED1, ITPR1, CST3, WWP1

Down-regulated or lower (250):
A4GALT, ABCF2, ACAA2, ACAT2, ACTR3B, ADGRA3, AFG3L2, AGAP3, ALDOC, AMOTL1, ANP32E, AP4E1, APLP2, APRT, ARF5, ARPP19, ATF4, ATP5F1A, ATP5F1B, BAP1, BCAS3, C1QBP, CALR, CAVIN1, CCNB1,
CCNB2, CDC20, CDC25B, CDH3, CEP55, CERK, CHLSN, CNN2, CORO1A, CTBP1, CTNNA1, CYBA, DAG1, DDX17, DHCR24, DHCR7, DHPS, DMXL2, DNAAF5, DNMT3B, DYNC2I2, EEF1A2, EEF1G, EFEMP1, EHD2,
EIF3B, EIF3D, EIF3L, EIF5A, ENTREP3, EPHB4, ESYT2, ETNK2, EZH2, FAM50B, FARSA, FASTKD4, FBL, FBXW9, FDFT1, FDPS, FECH, FGFRL1, FKBP4, FLOT2, FOXM1, GABPB1, GADD45GIP1, GAK, GANAB,
GAPDH, GET3, GFRA1, GNB5, GPX4, GRAMD4, GSDMD, GTSE1, H1-0, HAUS1, HDGF, HMBS, HMGA1, HMGB2, HMGCS1, HNRNPA2B1, HOOK2, HSPG2, IFI30, IMPDH2, INHBB, INSIG1, INSYN1, ISOC2, KIF20A,
KREMEN2, LAMB1, LARGE2, LARS1, LCP1, LEO1, LGALS1, LINGO1, LMNB1, LMNB2, LPCAT1, LRRC61, LSS, LTBP3, LYSMD2, MACROD1, MAEA, MALRD1, MAN1A1, MAPK12, MAPK6, MATK, MCM2, MCM5, MCM7,
MDK, MED28, MEGF9, MEST, MLF2, MPP2, MRPL11, MRPL24, MVD, MYC, MYO5A, MYO5C, MYOF, NCAM2, NCAPD2, NCAPG2, NFIC, NFRKB, NLGN2, NOLC1, NOM1, NPM3, NRP1, NT5DC2, NUP205,
NUP210, OSR2, PACSIN3, PAXIP1, PCDH10, PCDH19, PDIA4, PFAS, PGM2, PGM5, PHB2, PIM3, PITX1, PLK1, POLD2, POLR3H, PPIA, PPIB, PRC1, PRDX2, PUS7, RAD23A, RAI14, RAP1GAP2, RASGEF1A,
REPIN1, RHOF, RNASEH2A, RPL13, RPL17, RPL19, RPL21, RPL27A, RPL3, RPL35A, RPL4, RPL41, RPL6, RPL7A, RPL8, RPL9P8, RPLP0, RPLP1, RPLP2, RPS13, RPS14, RPS17, RPS19, RPS21, RPS24,
RPS25, RPS27, RPS3, RPS3A, RPSA, SALL2, SDHA, SEH1L, SELENOO, SEMA4C, SLC25A23, SLC25A30, SLC26A2, SLC37A4, SLC3A2, SLC4A2, SLC7A5, SND1, SOWAHA, SPAG5, SPPL2A, SREBF2, SSRP1, SUN2, TARS2,
TCF3, TDRKH, TENM3, TMOD3, TNNT1, TNPO2, TPI1, TRIM28, TRIP6, TRIR, TRPM2, TRPM7, TTLL12, TXNDC5, UBE2S, UBQLN4, USP8, VPS4B, WDR83OS, XRCC6, YBX1, ZNF212, ZNF282, ZNF398, ZNRF1
